Gene set: CPC008 HT29 6H-BRD-K77547509-10.0
Species: Homo sapiens
Database: Enrichr library LINCS L1000 Chem Pert
Set type: genes differentially expressed after treatment with a drug or compound
Resource: https://clue.io/

Up-regulated or higher (67):
- CD86 (CD86 molecule)
- ATF4 (activating transcription factor 4)
- GSTT2 (glutathione S-transferase theta 2 (gene/pseudogene))
- EIF1AX (eukaryotic translation initiation factor 1A X-linked)
- FOXN1 (forkhead box N1)
- ABHD2 (abhydrolase domain containing 2, acylglycerol lipase)
- DYNC1LI2 (dynein cytoplasmic 1 light intermediate chain 2)
- STUM (stum, mechanosensory transduction mediator homolog)
- CHPF2 (chondroitin polymerizing factor 2)
- CCDC144A (coiled-coil domain containing 144A)
- GPR173 (G protein-coupled receptor 173)
- C1QA (complement C1q A chain)
- APOA1 (apolipoprotein A1)
- CLU (clusterin)
- EIF4E2 (eukaryotic translation initiation factor 4E family member 2)
- BATF (basic leucine zipper ATF-like transcription factor)
- ADRA1A (adrenoceptor alpha 1A)
- AKR1A1 (aldo-keto reductase family 1 member A1)
- DYNLT1 (dynein light chain Tctex-type 1)
- CA12 (carbonic anhydrase 12)
- STK10 (serine/threonine kinase 10)
- AZGP1P1 (AZGP1 pseudogene 1)
- BCAT1 (branched chain amino acid transaminase 1)
- HEATR1 (HEAT repeat containing 1)
- CNTN1 (contactin 1)
- CIAO3 (cytosolic iron-sulfur assembly component 3)
- ABI2 (abl interactor 2)
- AKIRIN2-AS1
- DYNLL1 (dynein light chain LC8-type 1)
- PRL (prolactin)
- SPAG7 (sperm associated antigen 7)
- CAPN9 (calpain 9)
- HAVCR1 (hepatitis A virus cellular receptor 1)
- PLS1 (plastin 1)
- CD8A (CD8 subunit alpha)
- CTRB2 (chymotrypsinogen B2)
- ASB4 (ankyrin repeat and SOCS box containing 4)
- ACAA2 (acetyl-CoA acyltransferase 2)
- PHGDH (phosphoglycerate dehydrogenase)
- RBMX (RNA binding motif protein X-linked)
- P4HTM (prolyl 4-hydroxylase, transmembrane)
- BBS4 (Bardet-Biedl syndrome 4)
- IL16 (interleukin 16)
- DSG2 (desmoglein 2)
- CEP68 (centrosomal protein 68)
- C6orf62 (chromosome 6 open reading frame 62)
- CELA2B (chymotrypsin like elastase 2B)
- HESX1 (HESX homeobox 1)
- FN1 (fibronectin 1)
- NABP1 (nucleic acid binding protein 1)
- DNAH6 (dynein axonemal heavy chain 6)
- DNAI2 (dynein axonemal intermediate chain 2)
- SLC35F6 (solute carrier family 35 member F6)
- DTNA (dystrobrevin alpha)
- CCND3 (cyclin D3)
- NUSAP1 (nucleolar and spindle associated protein 1)
- AHNAK (AHNAK nucleoprotein)
- EPS8L1 (EPS8 signaling adaptor L1)
- DECR2 (2,4-dienoyl-CoA reductase 2)
- AOAH (acyloxyacyl hydrolase)
- ARHGAP28 (Rho GTPase activating protein 28)
- CAPZA2 (capping actin protein of muscle Z-line subunit alpha 2)
- C2orf68 (chromosome 2 open reading frame 68)
- BLOC1S1 (biogenesis of lysosomal organelles complex 1 subunit 1)
- PNLIPRP2 (pancreatic lipase related protein 2 (gene/pseudogene))
- C1QB (complement C1q B chain)
- BLNK (B cell linker)

Down-regulated or lower (80):
ABCC6, ADAM22, ADAM23, ADCY9, ADM, ADNP, AKAP13, AKR1C1, ALPK3, ANK2, APPBP2, ARNT2, ATP2B1, BEX4, BNIP3L, BRD4, CAB39, CAMSAP2, CAPZB, CCDC40, CD163, CD47, CDH6, CLEC1B, COG7,
COQ8A, CREBZF, CTTN, DAPK3, DCTN4, DDX3X, DHRS9, DLG5, DNAI1, DNAJC6, EDNRA, ELAVL1, FBXL15, FKBP2, GDPD5, GJB3, GPATCH3, GRIK1, GRIN1, GUF1, H2BC14, H3C8, HFE, HGFAC, HS3ST3A1,
IMPDH1, INPP5D, ITIH4, JADE2, KCNF1, KHDRBS3, MTCL1, MTMR2, MYO10, NAV2, NFE2L1, NHLRC2, NPRL2, NRAS, PBX1, PCM1, PDGFRL, PMEPA1, PPP1R17, PRR15L, RASGRP2, RHOV, RRN3, SRSF11, TAOK2,
TCERG1, TIAM1, TJP3, TRIB1, ZNF10
